Organism: Mus musculus
Source: Enrichr library HDSigDB Mouse 2021
Set type: gene signatures collected for Huntington's disease research
Resource: https://www.hdinhd.org/

Genes (66):
- Acer2 (alkaline ceramidase 2)
- Actb (actin, beta)
- Ak8 (adenylate kinase 8)
- Apc (APC, WNT signaling pathway regulator)
- Arhgef4 (Rho guanine nucleotide exchange factor 4)
- Atf3 (activating transcription factor 3)
- Ccl5 (C-C motif chemokine ligand 5)
- Cd80 (CD80 antigen)
- Cdkn1a (cyclin dependent kinase inhibitor 1A)
- Cdkn1c (cyclin dependent kinase inhibitor 1C)
- Chac1 (ChaC, cation transport regulator 1)
- Csrnp1 (cysteine-serine-rich nuclear protein 1)
- Ddit3 (DNA-damage inducible transcript 3)
- Dnai4 (dynein axonemal intermediate chain 4)
- Eif3h (eukaryotic translation initiation factor 3, subunit H)
- Espn (espin)
- Fam180a (family with sequence similarity 180, member A)
- Fos (Fos proto-oncogene, AP-1 transcription factor subunit)
- Fosb (Fos B proto-oncogene, AP-1 transcription factor subunit)
- Foxp1 (forkhead box P1)
- Gadd45a (growth arrest and DNA-damage-inducible 45 alpha)
- Gadd45g (growth arrest and DNA-damage-inducible 45 gamma)
- Gdf15 (growth differentiation factor 15)
- Grhl2 (grainyhead like transcription factor 2)
- Hey2 (hairy/enhancer-of-split related with YRPW motif 2)
- Hpx (hemopexin)
- Il11 (interleukin 11)
- Il23a (interleukin 23, alpha subunit p19)
- Il24 (interleukin 24)
- Inhbb (inhibin beta-B)
- Lcn2 (lipocalin 2)
- Mdh2 (malate dehydrogenase 2, NAD (mitochondrial))
- Mdm2 (MDM2 proto-oncogene)
- Mgp (matrix Gla protein)
- Mtus2 (microtubule associated tumor suppressor candidate 2)
- Neurod1 (neurogenic differentiation 1)
- Ngf (nerve growth factor)
- Ngfr (nerve growth factor receptor (TNFR superfamily, member 16))
- Nppb (natriuretic peptide type B)
- Omd (osteomodulin)
- P2rx7 (purinergic receptor P2X, ligand-gated ion channel, 7)
- Pde4dip (phosphodiesterase 4D interacting protein (myomegalin))
- Pggt1b (protein geranylgeranyltransferase type I, beta subunit)
- Pitx2 (paired-like homeodomain transcription factor 2)
- Pmaip1 (phorbol-12-myristate-13-acetate-induced protein 1)
- Prelp (proline arginine-rich end leucine-rich repeat)
- Ptpn14 (protein tyrosine phosphatase, non-receptor type 14)
- Rab7b (RAB7B, member RAS oncogene family)
- Rbm15 (RNA binding motif protein 15)
- Rgcc (regulator of cell cycle)
- Slc25a25 (solute carrier family 25 (mitochondrial carrier, phosphate carrier), member 25)
- Slc6a19 (solute carrier family 6 (neurotransmitter transporter), member 19)
- Stmn4 (stathmin-like 4)
- Svop (SV2 related protein)
- Tdrp (testis development related protein)
- Tle2 (transducin-like enhancer of split 2)
- Tmc7 (transmembrane channel-like gene family 7)
- Tmem119 (transmembrane protein 119)
- Tnfaip3 (tumor necrosis factor, alpha-induced protein 3)
- Traf1 (TNF receptor-associated factor 1)
- Trib3 (tribbles pseudokinase 3)
- Txnip (thioredoxin interacting protein)
- Vgf (VGF nerve growth factor inducible)
- Vmp1 (vacuole membrane protein 1)
- Zfp37 (zinc finger protein 37)
- Zswim4 (zinc finger SWIM-type containing 4)

Gene set: Foxp1-induced Expression In Mouse Striatal Cells GSE31560
Study: GSE31560
